Organism: Rattus norvegicus
Source: Enrichr library DrugMatrix
Set type: genes differentially expressed in rat or human cells and tissues after a compound
Resource: https://ntp.niehs.nih.gov/drugmatrix/

Up-regulated or higher (331):
LOC120101643, Mrps16, Acadvl, Selenow, Srsf5, Dnajc15, Lsr, LOC302085, Gamt, Tmem205, Creg1, Uso1, Prpsap2, Adi1, Serpind1, Fabp7, Grhpr, Lcat, Enpp2, Rbm8a, Hikeshi, Desi2, Babam2, Glyatl2, Cisd1,
Csad, Rpl39, Cth, Igfbp3, Nnt, Rps11, Gdi2, Crot, Mtor, Mal2, Cd14, Swi5, Sparc, Fbxw5, Insig2, Ubl4a, Psma2, Pdia4, Sod1, Sdc2, Ssr3, Dnase1l3, Abcb6, Ywhah, Stac3,
Copb2, Pnp, Haao, Crym, Orm1, Amfr, Eef1b2, Tmem150a, Naxe, Gemin6, G0s2, Mrpl17, Prdx2, Atp5po, Cpq, Abcc6, Mbl1, Katnbl1, Ndufa10l1, Pdia3, Tmt1a, Mrps25, Taldo1, Tpt1, Cops9,
Prkd3, Slc34a2, Isca2, Atp5mc1, ARD1, Slc22a1, Timm13, Psmc1, Rps15, Ugdh, Eif4a1, Samm50, Mat1a, Ces1e, Fasn, Cyp2c22, Cyp3a18, Cdk1, Cpt1a, Ndufb8, Ephx1, Serpina3m, Cyp2a2, Adora1, Rida,
Adhfe1, Slc2a2, Fahd1, Ldha, Mgst1, Khk, Acp3, C5h1orf210, Ndufv2, Nit1, Lypla1, Rpl32, Hp, Nubp1, Fkbp11, Txnip, P4hb, Aadac, Cela1, Grpel1, Slc10a1, Gnb1, Psma1, Polr2i, Agxt2,
Bkgd, Slc37a4, Cbr4, Akt1, Npm1, Serpina3n, Pold4, Rps20, Ppp1cc, Cmbl, Dio1, Trir, Ppa1, Acadl, Pemt, Slc7a9, Mrpl41, Tacr1, Azgp1, Trappc6a, Sod2, Psmb7, Depp1, Rpl35a, Cyp4f6,
Phlda3, Acadm, Tmem50a, Mpc1, Vtn, Lamtor1, Slpi, Dstn, Selenop, Cd302, C4bpa, Fgb, Sdf2l1, Hadh, Sult1e1, Txn1, Gclc, Cdh17, Slc27a2, Mrps11, Gstm1, Gsta3, Ctsc, Lamtor4, Tbca, Bcas2,
C1qa, Slc16a1, Fkbp1a, Tpsb2, Erp29, Ugp2, Timm23, Mgat2, Tsc22d1, Hsd17b10, Spcs3, Prph, Hprt1, Lamp1, Suclg1, Itih3, Tmem126a, Rdh11, Cyb5a, Uox, Bsg, C17h6orf62-ps1, Kdm5b, Txndc15, Rarres2,
Tmem14c, Ndufaf8, Nr1h3, Kynu, Akr1c3, Sigmar1, Plg, Mcee, Rdh10, Ldhd, Prdx1, Akr1a1, Slc22a7, Higd2a, Alb, Spon2, Uqcc2, Smim14, Fmo1, Mrpl15, Tmed2, HSD3B, Kansl1l, Tsku, Rdh16,
Psmd13, Tm4sf4, Akr7a3, Nedd8, Bckdhb, Pck1, Cyp2c11, Amacr, Pgrmc1, Cxcl9, Apoa1, Tmem256, Cpn1, Baat, Bola3, Crem, Tor1a, Ndufs2, Ces1c, Myd88, Fh, Eif2s1, Prdx4, Iah1, Map2k5,
Cmpk1, Psmc4, Dnajc3, Gsta2, Psmb3, Shmt2, Itm2c, Cfi, Mpst, Ciao2a, Ubqln1, Kif2c, Dcxr, Pth2r, Mrpl16, Manf, Acad8, Timm21, Rnf139, Apoa2, Pfdn5, Pmvk, C1h11orf58, Lrp11, Sec22b,
Trap1, Acta2, Fahd2a, Nrep, Csrp1, Ugt2b15, Sult1a1, Dus1l, Ccdc126, Ran, Rps6, Cavin3, Adra2b, Tram1, Adss2, Gadd45gip1, Serp1, Tmbim6, Cox7b, Cyp3a23-3a1, Odc1, Ndufb11, Psme1, Cox7a2l, C18h18orf32,
Akr1d1, Vps29, Scp2, Creld2, Psmb2, Msrb1, Tst, Mtch2, Cpb2, Proc, Rps10, Tat, Isyna1, Dpyd, Rpl10a, Hoga1, Sult1b1, Serf2, Ddx1, Dctpp1, SULT1C1, Mrpl32, Ostf1, Rps19, Hsd17b12,
Cycs, Rpl6, Spp2, Hspb8, Hao2

Down-regulated or lower (269):
Abi1, Acaa1b, Acaa2, Acox1, Acox2, Acsl4, Acss2, Adora3, Ahcy, Akr1c14, Alcam, Aldh3a2, Aldh6a1, Ang, Ankrd13c, Apcs, Apoa5, Apoc1, Apoe, Arhgef7, As3mt, Asgr1, Aspg, Atg101, Atp2b1,
Atp5f1a, Atp5mc3, Atp5pb, Atp6ap2, Atp6v1c1, Avpr1a, Bag3, C1qbp, C1qc, C2, C3, C4bpb, C5l1, C9, Ca3, Calm2, Canx, Carhsp1, Ccdc80, Ccl6, Cd63, Cd74, Cdc50a, Cdip1, Cdv3l1,
CES5, Chst10, Cnot8, Comt, Cops4, Copz1, Cp, Cpne3, Crat, Crb3, Ctsf, Ctsl, Cul3, Cxcl12, Cxxc5, Cyp1a2, Cyp2c6, Cyp2e1, Cyp51, Ddx6, Dgat2, Dnpep, Dpys, Dyrk2, Ebp,
Ece1, Eci3, Eef2, Egfr, Ehhadh, Ei24, Esd, Ethe1, F10, F5, Faap24, Fabp1, Fads1, Fads2, Fetub, Fgfr2, Fmo5, Fos, Ftcd, Fth1, Furin, Galnt2, Gbe1, Gc, Gjb1,
Gk, Glod5, Glul, Gnpnat1, Hacl1, Hmg20b, Hmga2, Hmgcs1, Hmgn1, Hnrnpm, Hrg, Hsd17b6, Hspa5, Hspa8, Ibsp, Icam2, Id2, Immt, Inhbe, Inpp5b, Ip6k1, Irf2bpl, Itih4, Itpa, Jade1,
Jpt2, Jun, Kank1, Kctd6, Klf6, Klf9, Kmo, Lhpp, Lman1, Lrp6, Ltap1, Lypla2, Man1a1, Marchf6, Med1, Mgat3, Mlycd, Mmp2, Mpnd, Mrps35, Mrps5, Msl2, Mtarc2, Mtdh, Mtx2,
Napa, Ndufa3, Ndufb10, Nfib, Nipsnap3a, Nlgn2, Nme3, Notch2, Nptxr, Nr1h4, Nsmaf, Ntmt1, Osbpl9, Osgin1, Pabir1, Pacc1, Papss2, Pcbp1, Pcsk7, Pdcd6ip, Pecr, Pgam1, Pgap2, Pgap6, Pgk1,
Pgrmc2, Phb2, Pigr, Pklr, Plaat3, Plbd2, Plpbp, Plpp3, Pon1, Pon2, Popdc2, Ppp1r3c, Ppp3ca, Prlr, Prodh2, Psmd2, Ptpn11, Pts, Pyroxd2, Rbbp7, Rbis, Rbp1, Reep6, Retsat, RGD1564906,
RGD1565157, Rnase4, Rnf130, Rpl12, Rpl23, Rps17, Rps3a, Rps8, Rrbp1, Sat2, Sc5d, Secisbp2l, Selenoi, Serpina3c, Serping1, Sert1, Sgta, Slc22a18, Slc25a20, Slc25a25, Slc25a30, Slc40a1, Slc6a13, Slco2b1, Smad5,
Smpd1, Snx5, Son, Sptbn1, Srd5a1, Srsf11, Stat3, Stt3b, Sult2a1, Sypl1, Tars1, Tcp1, Tdrd7, Thnsl2, Tln2, Tmed9, Tmem135, Tpcn1, Trappc13, Tsen34, Tubb4b, Tyrobp, Uba2, Ube2b, Ube2g2,
Ubl3, UGT1A6, Unc5a, Unc93b1, Upb1, Urod, Use1, Vdac2, Vdac3, Vegfa, Wbp1l, Wbp2, Xpo7, Xylb, Zbtb7a, Zfand6, Zfhx4, Zfp36l1, Zfp513

Gene list: Beta-Estradiol-0.3 mg/kg in Corn Oil-Rat-Liver-3d
